BRD-K26669427_-666_A375_6.0_h_10.0_um
Homo sapiens, Harmonizome dataset LINCS L1000 CMAP Signatures of Differentially Expressed Genes for Small Molecules

Set type: small molecule perturbation
Association: gene-small molecule associations by differential expression of gene following small molecule perturbation
Measurement: gene expression by L1000 assay

Increased expression (82):
1060P11.3 ADM AQP1 ARHGEF2 ASNS ATP2B1 AXIN1 BACH1 BAG3 BEX1 BTG1 BTG2 CA1 CA2 CDH1 CDKN1A CHI3L1 CHIC2 CLIC4 COL11A1 COL1A1 COMP CXCL2 CXCL8 DCN
DDC DDIT3 DLK1 DNAJB9 ELANE ETS1 EZR F3 GAB2 GADD45A GADD45B GAREM1 GCH1 H2BC8 HSP90B1 HSPA13 HSPA1A HSPA6 HSPH1 ICAM1 IER5 IFRD1 ISG20 JUN KLHL21
KRT6B MAP1LC3B MMP1 MMP9 MNDA MPO MS4A3 MUC5B NFKBIA NTRK2 PCDH9 PDLIM5 PLA2G2A PLPP3 PPP1R15A PTPRD RNF19B S100A12 S100A9 S100P SAT1 SEC24D SERPINB5 SLC31A2 SLC7A11
SOD2 TNFAIP6 TPBG TXNRD1 UGDH VCAM1 XBP1

Decreased expression (31):
- ADH1B (alcohol dehydrogenase 1B (class I), beta polypeptide)
- ALDH1A3 (aldehyde dehydrogenase 1 family member A3)
- APMAP (adipocyte plasma membrane associated protein)
- ATP1A1 (ATPase Na+/K+ transporting subunit alpha 1)
- BIRC5 (baculoviral IAP repeat containing 5)
- CAV1 (caveolin 1)
- CAV2 (caveolin 2)
- CCNA2 (cyclin A2)
- CCND1 (cyclin D1)
- CCNF (cyclin F)
- CDC25B (cell division cycle 25B)
- DEPTOR (DEP domain containing MTOR interacting protein)
- ESR1 (estrogen receptor 1)
- GABRE (gamma-aminobutyric acid type A receptor subunit epsilon)
- GZMA (granzyme A)
- HLA-DPB1 (major histocompatibility complex, class II, DP beta 1)
- HLA-DQB1 (major histocompatibility complex, class II, DQ beta 1)
- HLA-DRA (major histocompatibility complex, class II, DR alpha)
- HOPX (HOP homeobox)
- IGFBP3 (insulin like growth factor binding protein 3)
- IQGAP2 (IQ motif containing GTPase activating protein 2)
- ITPR1 (inositol 1,4,5-trisphosphate receptor type 1)
- MOK (MOK protein kinase)
- NELL2 (neural EGFL like 2)
- PRSS23 (serine protease 23)
- RBP1 (retinol binding protein 1)
- RBPMS (RNA binding protein, mRNA processing factor)
- RUNX3 (RUNX family transcription factor 3)
- SERPINB6 (serpin family B member 6)
- SMYD3 (SET and MYND domain containing 3)
- SRPX (sushi repeat containing protein X-linked)
